# AC-31-SL44_0.1uM

Organism: Homo sapiens
Source: Harmonizome dataset NIBR DRUG-seq U2OS MoA Box Gene Expression Profiles
Set type: drug perturbation
Association: gene-drug perturbation associations by differential expression of gene following drug perturbation
Measurement: gene expression by RNA-seq

Dose=0.1uM, Melatonin, Apoptosis Inducers;NOS2 Expression Inhibitors;Free Radical Scavengers;TH Expression Enhancers;Antioxidants targeting MTNR1A, MTNR1B (Novartis, 896)

Increased expression (1):
- MTLN (mitoregulin)

Decreased expression (1):
RBPJ

Link: https://pubchem.ncbi.nlm.nih.gov/compound/896
